# methyl-testosterone

Organism: Homo sapiens
Source: Harmonizome dataset LINCS L1000 CMAP Chemical Perturbation Consensus Signatures
Set type: small molecule perturbation
Association: gene-small molecule associations by differential expression of gene following small molecule perturbation
Measurement: gene expression by L1000 assay

Increased expression (1):
- ZNF586 (zinc finger protein 586)
